Organism: Homo sapiens
Source: Harmonizome dataset CMAP Signatures of Differentially Expressed Genes for Small Molecules
Set type: small molecule perturbation
Association: gene-small molecule associations by differential expression of gene following small molecule perturbation
Measurement: gene expression by microarray

Increased expression (99):
- HOXA7 (homeobox A7)
- DVL3 (dishevelled segment polarity protein 3)
- LIMK1 (LIM domain kinase 1)
- RCHY1 (ring finger and CHY zinc finger domain containing 1)
- MCOLN1 (mucolipin TRP cation channel 1)
- TMEM53 (transmembrane protein 53)
- FGF12 (fibroblast growth factor 12)
- SLC43A3 (solute carrier family 43 member 3)
- GH1 (growth hormone 1)
- EVA1B (eva-1 homolog B)
- ROM1 (retinal outer segment membrane protein 1)
- SRF (serum response factor)
- RSU1 (Ras suppressor protein 1)
- CD300A (CD300a molecule)
- ZER1 (zyg-11 related cell cycle regulator)
- ENTPD1 (ectonucleoside triphosphate diphosphohydrolase 1)
- CSHL1 (chorionic somatomammotropin hormone like 1)
- TNFRSF25 (TNF receptor superfamily member 25)
- CCDC57 (coiled-coil domain containing 57)
- CLTA (clathrin light chain A)
- INSR (insulin receptor)
- DUSP9 (dual specificity phosphatase 9)
- APOE (apolipoprotein E)
- ZFTRAF1 (zinc finger TRAF-type and ring finger containing 1)
- TFPI2 (tissue factor pathway inhibitor 2)
- ICAM1 (intercellular adhesion molecule 1)
- ARID5A (AT-rich interaction domain 5A)
- EMP1 (epithelial membrane protein 1)
- KRT8 (keratin 8)
- PLAAT2 (phospholipase A and acyltransferase 2)
- CLCN7 (Cl-/H+ antiporter 7)
- CYTH1 (cytohesin 1)
- NEDD4L (NEDD4 like E3 ubiquitin protein ligase)
- SFTPB (surfactant protein B)
- RASSF2 (Ras association domain family member 2)
- DRC9 (dynein regulatory complex subunit 9)
- SIRT4 (sirtuin 4)
- CST4 (cystatin S)
- ALDH7A1 (aldehyde dehydrogenase 7 family member A1)
- RBFA (ribosome binding factor A)
- STOM (stomatin)
- SORBS1 (sorbin and SH3 domain containing 1)
- ARID1A (AT-rich interaction domain 1A)
- DNM3 (dynamin 3)
- RPL10 (ribosomal protein L10)
- IFNW1 (interferon omega 1)
- MST1 (macrophage stimulating 1)
- FRS3 (fibroblast growth factor receptor substrate 3)
- PAH (phenylalanine hydroxylase)
- AKR1C4 (aldo-keto reductase family 1 member C4)
- ROR2 (ROR family WNT receptor 2)
- LTBP2 (latent transforming growth factor beta binding protein 2)
- SLC5A7 (solute carrier family 5 member 7)
- VPS37A (VPS37A subunit of ESCRT-I)
- FGD1 (FYVE, RhoGEF and PH domain containing 1)
- APP (amyloid beta precursor protein)
- MTHFR (methylenetetrahydrofolate reductase)
- SMAD4 (SMAD family member 4)
- CAMK4 (calcium/calmodulin dependent protein kinase IV)
- PRKD1 (protein kinase D1)
- FAM163A (family with sequence similarity 163 member A)
- MR1 (major histocompatibility complex, class I-related)
- FANCA (FA complementation group A)
- RGS14 (regulator of G protein signaling 14)
- VDAC3 (voltage dependent anion channel 3)
- TMPRSS4 (transmembrane serine protease 4)
- RNF17 (ring finger protein 17)
- PKD2L2 (polycystin 2 like 2, transient receptor potential cation channel)
- RAPGEF5 (Rap guanine nucleotide exchange factor 5)
- SPRR1A (small proline rich protein 1A)
- SCAND2P (SCAN domain containing 2 pseudogene)
- GLUD2 (glutamate dehydrogenase 2)
- ATP2A2 (ATPase sarcoplasmic/endoplasmic reticulum Ca2+ transporting 2)
- THBS3 (thrombospondin 3)
- PPP5C (protein phosphatase 5 catalytic subunit)
- HPN (hepsin)
- POSTN (periostin)
- WDFY3 (WD repeat and FYVE domain containing 3)
- BCKDHB (branched chain keto acid dehydrogenase E1 subunit beta)
- SLC7A1 (solute carrier family 7 member 1)
- MET (MET proto-oncogene, receptor tyrosine kinase)
- APOBEC3C (apolipoprotein B mRNA editing enzyme catalytic subunit 3C)
- TPMT (thiopurine S-methyltransferase)
- HOXC8 (homeobox C8)
- RBFOX1 (RNA binding fox-1 homolog 1)
- CALML5 (calmodulin like 5)
- ACSBG1 (acyl-CoA synthetase bubblegum family member 1)
- HTR6 (5-hydroxytryptamine receptor 6)
- PAX6 (paired box 6)
- H3-4 (H3.4 histone, cluster member)
- DOCK6 (dedicator of cytokinesis 6)
- LMNA (lamin A/C)
- TAOK2 (TAO kinase 2)
- ATP8B2 (ATPase phospholipid transporting 8B2)
- FBXO2 (F-box protein 2)
- ERG28 (ergosterol biosynthesis 28 homolog)
- LTB4R (leukotriene B4 receptor)
- GGA3 (golgi associated, gamma adaptin ear containing, ARF binding protein 3)
- LMTK1 (lemur tail kinase 1)

Decreased expression (97):
- CST6 (cystatin E/M)
- NPFFR1 (neuropeptide FF receptor 1)
- MRPS18C (mitochondrial ribosomal protein S18C)
- PHACTR4 (phosphatase and actin regulator 4)
- STAG3L1 (STAG3 cohesin complex component like 1 (pseudogene))
- HNRNPA3P1 (heterogeneous nuclear ribonucleoprotein A3 pseudogene 1)
- RSPH14 (radial spoke head 14 homolog)
- ABLIM3 (actin binding LIM protein family member 3)
- ABCC4 (ATP binding cassette subfamily C member 4 (PEL blood group))
- APBA3 (amyloid beta precursor protein binding family A member 3)
- HOXD11 (homeobox D11)
- SMG1 (SMG1 nonsense mediated mRNA decay associated PI3K related kinase)
- SCN1B (sodium voltage-gated channel beta subunit 1)
- POMT2 (protein O-mannosyltransferase 2)
- HDAC4 (histone deacetylase 4)
- ZNF16 (zinc finger protein 16)
- B4GALT2 (beta-1,4-galactosyltransferase 2)
- CRIP1 (cysteine rich protein 1)
- LHX6 (LIM homeobox 6)
- NECAP2 (NECAP endocytosis associated 2)
- VEGFB (vascular endothelial growth factor B)
- MFHAS1 (multifunctional ROCO family signaling regulator 1)
- HIRA (histone cell cycle regulator)
- RGS20 (regulator of G protein signaling 20)
- EMID1 (EMI domain containing 1)
- COX6A2 (cytochrome c oxidase subunit 6A2)
- NR4A1 (nuclear receptor subfamily 4 group A member 1)
- LOC390998
- SPIDR (scaffold protein involved in DNA repair)
- LMBR1L (limb development membrane protein 1 like)
- LARP6 (La ribonucleoprotein 6, translational regulator)
- ZBTB6 (zinc finger and BTB domain containing 6)
- FAM131A (family with sequence similarity 131 member A)
- TOM1 (target of myb1 membrane trafficking protein)
- MOCS3 (molybdenum cofactor synthesis 3)
- DCAF13 (DDB1 and CUL4 associated factor 13)
- GNL1 (G protein nucleolar 1)
- KIFC1 (kinesin family member C1)
- PPIP5K1 (diphosphoinositol pentakisphosphate kinase 1)
- ZNF675 (zinc finger protein 675)
- CNR2 (cannabinoid receptor 2)
- FBXW7 (F-box and WD repeat domain containing 7)
- ZBTB22 (zinc finger and BTB domain containing 22)
- TET3 (tet methylcytosine dioxygenase 3)
- ITGA10 (integrin subunit alpha 10)
- POLL (DNA polymerase lambda)
- GEMIN8 (gem nuclear organelle associated protein 8)
- BCAS1 (brain enriched myelin associated protein 1)
- SECTM1 (secreted and transmembrane 1)
- CD79B (CD79b molecule)
- FADS2 (fatty acid desaturase 2)
- REM1 (RRAD and GEM like GTPase 1)
- ZNF365 (zinc finger protein 365)
- DDX6 (DEAD-box helicase 6)
- DNMT3A (DNA methyltransferase 3 alpha)
- CBLIF (cobalamin binding intrinsic factor)
- ZNF787 (zinc finger protein 787)
- H2AC14 (H2A clustered histone 14)
- POLH (DNA polymerase eta)
- CDON (cell adhesion associated, oncogene regulated)
- C6orf47 (chromosome 6 open reading frame 47)
- BAHCC1 (BAH domain and coiled-coil containing 1)
- CES1 (carboxylesterase 1)
- TMEM209 (transmembrane protein 209)
- H2BC11 (H2B clustered histone 11)
- LYZ (lysozyme)
- FOXRED2 (FAD dependent oxidoreductase domain containing 2)
- OR2F1 (olfactory receptor family 2 subfamily F member 1)
- OLFML3 (olfactomedin like 3)
- FMO4 (flavin containing dimethylaniline monoxygenase 4)
- FSTL3 (follistatin like 3)
- VGF (VGF nerve growth factor inducible)
- SLC39A1 (solute carrier family 39 member 1)
- ARPIN (actin related protein 2/3 complex inhibitor)
- CLCN2 (chloride voltage-gated channel 2)
- ZSCAN31 (zinc finger and SCAN domain containing 31)
- RNF122 (ring finger protein 122)
- SYCP2 (synaptonemal complex protein 2)
- APOD (apolipoprotein D)
- ZNF696 (zinc finger protein 696)
- TNKS2 (tankyrase 2)
- TIMM50 (translocase of inner mitochondrial membrane 50)
- HSD17B14 (hydroxysteroid 17-beta dehydrogenase 14)
- GTF2A1 (general transcription factor IIA subunit 1)
- PRMT7 (protein arginine methyltransferase 7)
- SSBP3 (single stranded DNA binding protein 3)
- NFE2L3 (NFE2 like bZIP transcription factor 3)
- ADCY7 (adenylate cyclase 7)
- SMARCD3 (SWI/SNF related BAF chromatin remodeling complex subunit D3)
- NEAT1 (nuclear paraspeckle assembly transcript 1)
- FBXW12 (F-box and WD repeat domain containing 12)
- MUC3B (mucin 3B, cell surface associated)
- GNAZ (G protein subunit alpha z)
- HMOX1 (heme oxygenase 1)
- SLC3A1 (solute carrier family 3 member 1)
- CHAC1 (ChaC glutathione specific gamma-glutamylcyclotransferase 1)
- AMT (aminomethyltransferase)

Gene set: debrisoquine-3207
